Idiopathic pulmonary fibrosis Lung GSE73189
Homo sapiens, Enrichr library RNA-Seq Disease Gene and Drug Signatures from GEO

Study: GSE73189
Set type: genes differentially expressed between conditions of a GEO RNA-seq study
Resource: http://www.ncbi.nlm.nih.gov/geo/

Up-regulated or higher (496):
GADD45B, QKI, ITGB1, RPS15A, RPLP0, APP, CLU, ARHGDIB, CTNND1, COL4A1, CCL2, RPL28, HSPG2, HNRNPA2B1, ANXA5, RPL27A, MT-ND4, CD55, RPL13, BHLHE40, MPRIP, MYH11, CRTAP, ALDH2, EIF4A2,
CCNL1, CCN2, FBLN5, CCL14, HSP90B1, TUBA1B, TGOLN2, PLXND1, ITM2B, MGLL, LIFR, CD44, CAV2, HPGD, MGP, EGFL7, FILIP1L, LGALS3, ARHGEF12, ETS2, KLF4, NR4A1, SRSF5, RPL9P8, NEDD9,
ADAMTS4, SUN2, CALD1, RPS3A, TSC22D3, UACA, RPL6, VWF, CDH5, TLN1, CD36, CLIC5, ZEB2, TNS3, CAP1, SCARB2, EFEMP1, HLA-DRB1, TACC1, ENG, TPT1, SLIT3, DCN, TSC22D1, CSRP1,
RPS26, CALCRL, GPX3, CAV1, PALLD, FLNA, TPM3, TUBB, ADAMTS1, EGR1, RPS23, TNS2, MSN, RPS9, RAMP3, PGK1, SPTAN1, UBB, SLC25A25, PECAM1, LAMA4, LAMC1, MT-ND2, IGHA2, PEA15,
JCAD, ACTG1, TSPAN13, GSN, RPS13, CD93, SDCBP, IER2, CRIM1, PTMA, TGM2, TFPI, RPLP1, LTBP2, S100A6, CLEC3B, ITGA3, KIF1C, IDS, RPL17, RPL18A, HOPX, IL1R1, HBA2, CAVIN1,
NAMPT, FCN3, CD59, ESAM, NFKBIZ, ADGRL2, EHD2, TCIM, AQP1, MYL12B, FBLN1, LBH, AQP4, TAGLN2, EIF1, BTG2, PPP1R15A, RPL29, KANK2, SF3B1, SLC38A2, ITPRID2, RTKN2, RPL27, UTRN,
TRIB1, ANXA6, NDRG2, APLP2, MCL1, MTATP6P1, CDC42, TNXB, PALM2AKAP2, ABLIM1, ID3, AHNAK, RPS7, RPS11, DST, MYO1C, RPS27A, NDRG1, HLA-DQB1, CCN1, RPL8, ACTB, PCDHGC3, UBC, TPM4,
RPL10, IGFBP5, MORF4L1, DAZAP2, VIPR1, SEC14L1, MAP4, CDC50A, RPS6, HSP90AB1, S100A4, RPL13A, RPL26, NRP1, CHRDL1, PCBP2, RPL3, MT-CYB, TAGLN, FAM107A, RPS2, KIAA0040, CES1, CALM2, RPS12,
ATF3, ACVRL1, C1orf198, LHFPL6, FKBP1A, NACA, MYL6, VEGFA, NFE2L1, RPL31, S1PR1, DDX3X, PRKAR1A, C1S, CFLAR, FOS, NR4A2, MACF1, SPP1, SERPING1, MYH9, ADH1B, CHI3L1, COL4A2, MT-ND1,
FN1, HNRNPA1, ANXA3, EEF1B2, RPL14, GBP4, LMO7, HMGB1, PLPP3, EMP1, AOC3, NDST1, MYH10, RPS24, TMEM100, SLC39A8, RPL12, SLC34A2, CTNNA1, ACTN4, FMO2, ANXA2, DUSP6, RHOA, RAC1,
PPP1R12B, MAOA, PFDN5, PRELP, TMBIM6, C7, H3-3A, EEF2, DSTN, KLF10, RPS17, SPOCK2, NPNT, C4BPA, MYADM, TNFSF10, ZFP36, TUBA1A, RPL5, CALM1, HBB, HNRNPK, GNAI2, CH507-42P11, ACTA2,
ATP1A1, CLIC4, RGS5, RPL41, CTDSP2, MCAM, RPS20, HLA-E, MYLK, TSPAN7, TLE5, SLC40A1, GPRC5A, B2M, ETS1, STEAP4, SH3BP5, RPL4, ANXA1, RARRES2, SELENOP, FHL1, TIMP2, RPSA, RPL21,
GAPDH, TNS1, CFL1, AGER, SPARCL1, LIMCH1, CAPNS1, RPL18, JUNB, VIM, MT-ND4L, LTBP4, RPS18, RPS27, CANX, FOSB, YWHAZ, SOD2, DDX17, NCOA7, CNN3, JUN, GNB1, SPTBN1, HLA-C,
LRP1, MT2A, HLA-B, EMP2, TMSB4X, PTPRM, RPL15, SLC6A4, JUND, MYL12A, RPL7, IL7R, ARHGAP29, ADIRF, ZFP36L2, BTF3, SLIT2, SELENBP1, S100A10, PKM, RPS25, TIMP3, CDKN1A, SLC2A3, RPL9,
AKAP13, FAU, ZFP36L1, RPL10A, KRT5, MMP1, STOM, SYNPO, RPS8, RPS5, ARF1, VCL, RPS29, LAMB2, RPS10, KLF6, EIF4B, LAPTM4A, CYBRD1, UBA52, SERINC3, LCP1, POSTN, CNBP, DEPP1,
PABPC1, RPL30, TGFBR2, PGC, MYL9, C1R, ABI3BP, IQGAP1, KLF9, RPL35A, NUCLEOLIN, ATP2B4, GJA1, KDR, SLC25A6, CD46, CD9, LAMB1, DMBT1, ATP5F1B, LDB2, MFAP4, EDNRB, PLS3, SLC44A2,
EIF4G2, SGK1, RPL39, SCN7A, RNASE1, IL6ST, HEG1, CSDE1, ZFAND5, BMPR2, ROBO4, INMT, THBS1, RPL37A, ITGA1, DOCK9, RGS2, EPB41L2, PDLIM1, MT-ATP6, GPC3, PTGS2, RPL35, EEF1G, RPL38,
RPL24, MT-ND5, ENPP2, RHOB, TMSB10, RPL11, CLDN18, SOCS3, RPL37, TCF4, RPS14, CYB5R3, LRRFIP1, C3, CAT, PTPRC, ADD1, STAT6, CSRNP1, PTPRB, RAB11FIP1, TXNIP, YWHAE, WNK1, RPL32,
RBM3, H3-3B, YBX1, ATF4, RPL23, GNG11, SFTPC, LDLR, DUSP1, CAVIN2, RPS3, WWTR1, ADGRF5, HLA-DRB3, IFITM2, RGCC, SLCO2A1, CX3CL1, TGFBR3, NFKBIA, RPS16, RPS4Y1, CD34, FTH1, RPL7A,
RPLP2, IGFBP4, PPIA, DYNC1H1, KLF2, RPL34, DDX5, THBD, EPAS1, GNAS, SERINC1, IGFBP7, RPL23A, LRRC32, RPL19, FOSL2, DLC1, ICAM1, HYAL2, RACK1, TM4SF1

Down-regulated or lower (498):
ABCC3, ABCC5, AC010970, ACADVL, ACAP3, ACP2, ACP5, ADAM12, ADAMTS14, ADAMTS16, AGR2, AGR3, AGRN, AIF1, ALDH18A1, ALOX15, ALOX5AP, AMY1B, AMY1C, APOC1, APOE, AQP3, AQP5, ARAP1, ARFGAP1,
ARMC3, ARPC1B, ARRDC1, ARRDC4, ARSA, ASPN, ASS1, ATAD3B, ATP6V0C, BAIAP2L1, BMP1, BPIFA1, BPIFB1, C16orf89, C1orf116, C1orf162, C1QA, C1QB, C1QC, C2, C4A, C4B, C6, CAPG, CAPN15,
CAPN8, CAPS, CAPSL, CCDC146, CCDC17, CCDC170, CCDC40, CCDC78, CCL13, CCL18, CCNL2, CD4, CD68, CD74, CDH1, CDHR3, CDHR4, CDK10, CDK5RAP3, CDS1, CEACAM6, CEBPA, CELSR1, CERCAM, CES4A,
CETN2, CFAP100, CFAP144, CFAP157, CFAP251, CFAP263, CFAP276, CFAP43, CFAP44, CFAP45, CFAP52, CFAP65, CFAP70, CFAP90, CFB, CH507-9B2, CHST9, CIBAR2, CILP, CIMAP1B, CIMAP3, CIMIP1, CIMIP2B, CLCN7, CLDN4,
CLDN7, CLEC11A, CLIC6, CLXN, COL16A1, COL1A1, COL1A2, COL3A1, COL5A1, COL5A2, COL6A1, COL6A2, COL6A3, COL7A1, COL8A1, COMP, CORO7, CP, CPXM1, CRACR2B, CROCC, CSF1R, CTHRC1, CTSB, CTSC,
CTSD, CTSE, CTSH, CTSL, CTSZ, CXCL10, CXCL17, CXCL9, CYB5A, CYBA, CYBC1, CYP2B7P, DERL3, DLEC1, DNAAF1, DNAH10, DNAH12, DNAH2, DNAH3, DNAH5, DNAH9, DNAI1, DNAJA4, DNALI1, DPP7,
DRC1, DRC3, DRC9, DUOX1, DUOXA1, DYNC2I2, DYNLL1, ECHDC2, EFHC1, EFHD2, EIF3CL, ELAPOR1, ELN, EMILIN1, ENC1, ENGASE, ENKUR, EPSTI1, ERICH3, FAM20C, FAM216B, FBLN2, FCER1G, FCGBP, FCGR2A,
FCGR3A, FCGRT, FKBP10, FKBP11, FO538757, FOLR2, FOLR3, FOXJ1, FPR3, FSTL3, FTL, FUCA1, GAL3ST4, GCHFR, GOLGA2P5, GOLGA2P7, GOLM1, GPC1, GPX1, GRINA, GSTA1, GSTT1, GTF2IP1, H2AC6, H2BC21,
H4C8, HDAC10, HERC6, HEXD, HHLA2, HLA-DMA, HLA-DPA1, HLA-DPB1, HLA-DQA1, HLA-DRB4, HLA-DRB5, HMGB3, HMGN3, HMOX1, HOATZ, HSP90AA1, HSPH1, HYDIN, IDH1, IDO1, IFI27, IFI30, IFI44, IFI44L, IFI6,
IFIT1, IFITM1, IGFBP2, IGHA1, IGHD, IGHG1, IGHG2, IGHG3, IGHG4, IGHM, IGHV1-69, IGHV3-23, IGHV3-33, IGHV3-7, IGHV3-74, IGHV4-39, IGHV4-59, IGKV1-39, IGKV1-5, IGKV1-6, IGKV1D-33, IGKV2-30, IGKV2D-28, IGKV3-15, IGKV3-20,
IGKV3D-11, IGKV3D-20, IGKV4-1, IGLC1, IGLC2, IGLC3, IGLC7, IGLL5, IGLV1-40, IGLV2-11, IGLV2-14, IGLV2-23, IGLV2-8, IGLV3-19, IGLV6-57, IL32, IMPDH1, IRF7, IRF9, ISG15, ISLR, ITGB6, JCHAIN, JPT1, JPT2,
KRT13, KRT17, KRT18, KRT7, KRT8, LAMA5, LAMB3, LAP3, LAPTM5, LDLRAD1, LGALS3BP, LGALS9, LGMN, LILRB5, LPAR4, LRRC10B, LRRC23, LRRC46, LSR, LST1, LUC7L, LUM, LY6E, LYZ, MAMDC4,
MANF, MAPK15, MAZ, MBD3, MEGF6, MFAP2, MICALL2, MIIP, MMP11, MMP14, MMP2, MOXD1, MRC1, MS4A4A, MS4A6A, MS4A8, MSLN, MSMB, MT-CO1, MT-CO2, MT-CO3, MT-ND3, MT-ND6, MTCO1P42, MTCO3P12,
MTND1P23, MTND2P28, MTND4P35, MTRNR2L10, MTRNR2L11, MTRNR2L8, MUC1, MUC4, MUC5B, MX1, MX2, MXRA8, MZB1, NANS, NAPSA, NBL1, NCLN, NELL2, NFATC4, NFKB2, NHSL3, NKX2-1, NPC2, NR1D1, NSUN5P2,
NUP210, NXF1, OAS1, ODAD1, OGFR, OGN, OMG, PABPC1L, PARP10, PARP14, PCOLCE, PGGHG, PIGR, PIM2, PITPNM1, PLA2G15, PLA2G7, PLD3, PLEKHS1, PLTP, PLXNB1, PLXNB2, PNPLA6, POR, PPP1R14C,
PRODH, PROM1, PRR29, PRSS12, PSAP, PSENEN, PSME2, PTK7, RAB36, RAB5IF, RABL2A, RABL2B, RASA4, RASSF4, RASSF7, RFX2, RHOT2, RHPN1, RNF213, RP1, RP11-467J12, RRAD, RSPH1, RSPH4A, RSRP1,
RUNX1, S100A11, SAMD11, SAMHD1, SAT1, SAXO2, SCGB1A1, SCGB3A1, SCGB3A2, SCO2, SDC4, SEC61A1, SERPINA1, SERPINF1, SERPINH1, SFRP2, SFTPA1, SFTPA2, SFTPB, SGSM2, SGSM3, SH3PXD2A, SIGLEC1, SLAMF7, SLC11A1,
SLC16A3, SLC19A1, SLC22A31, SLC43A2, SLC44A4, SLC75A1, SLCO2B1, SLFN13, SLPI, SNRNP70, SNTN, SPAG17, SPAG6, SPARC, SPATA18, SPI1, SPMIP6, SPNS1, SQSTM1, SRSF6, SSBP4, SSR4, ST14, STAB1, STAT1,
STAT2, STK33, STMN1, STXBP2, SYT8, TAPBP, TBC1D3L, TCIRG1, TEKT1, TEKT2, TENT5C, TGFBI, THBS2, TIMP1, TMC4, TMEM176B, TMEM231, TNFRSF12A, TNFRSF14, TNFSF12-TNFSF13, TOGARAM2, TPPP3, TPSD1, TREM2, TSPAN1,
TSPAN19, TTYH3, TUBA1C, TUBA4B, TUBB4B, TXNDC5, TYMP, TYROBP, UBD, UBXN10, UBXN11, UCP2, UNC93B1, UQCC2, VWA3A, VWA3B, WFDC2, XAF1, ZBBX, ZBTB10, ZDHHC11B, ZMYND10, ZZEF1
